Organism: Homo sapiens
Source: Enrichr library LINCS L1000 Chem Pert
Set type: genes differentially expressed after treatment with a drug or compound
Resource: https://clue.io/

Up-regulated or higher (96):
ACO2, ADH5, AKR1C2, ALDH6A1, ANKRD12, AOX1, APEH, APOC4, ARHGEF7, ASGR2, ASPN, ASRGL1, ATRAID, BLNK, BLOC1S1, BNC2, BRCA2, BTN2A1, C5, CALM1, CASKIN2, CASP10, CBLL1, CCDC144A, CCDC85B,
CCL5, CCNA2, CD3E, CD47, CD81, CDH9, CDHR1, CFP, CLCN6, CLEC11A, CRB1, CREB1, CRY2, CTRB2, DCAF10, DNAJB4, DNMT3L, EBP, EDA, EFCAB11, EI24, EIF1AX, EP300, EPAS1, EPN2,
ERLIN1, FBLN1, FDFT1, G6PC2, GAPDH, GDF3, GNA11, GNAI2, GNG5, GNL3L, GRK6, HESX1, HEXA, HFE, IDUA, KCND3, LINC00472, LOC100170939, METTL4, MIR9-1HG, MISP, MPC2, MTCL1, NMT1, NOC2L,
ODR4, P4HA2, PKP3, PLS1, PLXDC1, PODXL, PROS1, RACK1, RNPS1, RPAP1, RTF1, SDHAF3, SERPINB3, SLC22A1, SMIM7, SPAG7, SSTR3, SYNRG, TCTA, TEFM, UTP25

Down-regulated or lower (74):
ASB1, RPN1, NUP133, RTL10, ZSCAN2, CUL9, HROB, OXCT1, ZSWIM1, CDC16, DTNA, ANXA5, LOC1720, BZW1, CD86, HLTF, PSMG1, BCL7A, ATP8B4, NENF, GFI1B, GPD2, ATP6V1D, PCMT1, IREB2,
EED, TIMM17B, GABRG2, ITGB5, DEGS1, CD4, ATP5F1C, ANKLE2, AQP1, KNL1, GPR25, NUSAP1, STAT5B, COA1, GK, ACTR5, ZSCAN5A, CDT1, COL5A1, FRAT2, HMGCS1, ARHGEF40, DAXX, NAXD, CLCN3,
ANKRD36BP2, KAT7, C22orf31, EDEM1, GTF2E2, ADCY1, HAVCR1, BCAR3, BTD, ZNF821, CDH18, DTNB, CENPA, ADRB2, CD47, PPID, CNIH1, DBH, CLCN7, GPX7, TXNL4B, ZC2HC1C, GTPBP4, FGFR2

Gene set: CPC005 HT29 24H-purvalanol a-10.0
